Organism: Rattus norvegicus
Source: Enrichr library DrugMatrix
Set type: genes differentially expressed in rat or human cells and tissues after a compound
Resource: https://ntp.niehs.nih.gov/drugmatrix/

Up-regulated or higher (318):
Rrp7a Ccs Cycs Gclm Icam1 Vdac2 Creg1 Slco1a1 Pgam1 Perp Ssr2 Prelid1 Ugdh Snx3 Mif Nedd8 RGD1561181 Uggt1 Gpx2 Atp5pb Msmo1 Pef1 Sec22b Cops9 Psmb2
Dhdds RGD1564906 Tuba1b Agt Rps10 Slc39a4 Mbl1 Lurap1l Tprg1l Guk1 Cyb5b Rpl32 Slc22a18 Sult1b1 Pcbp1 Gdf11 Ebp Suclg1 Pnpla2 Akap4 Rps17 Cox5a Pgk1 Pfdn1 Srm
Eif2s1 Slc22a1 Sec11a Psmd9 Apoa2 Clu Paics Psmd3 Canx Hmgcr Akr1d1 Fkbp11 Ccdc47 Gadd45a Psmd5 Psma1 Gna15 Nqo1 C1qbp Ran Selenbp1 Txn1 Cpped1 Mvk Cldn3
Psma6 Tmem14c Mal2 Fkbp1a Cyb5a Sar1b Bckdk Rps11 Cavin3 Dlat Use1 Dnajc3 Pecr Vps29 Prdx1 Btf3 Lamp1 Ak3 Pdia3 Cyp1a1 Banf1 Gars1 Emc10 Emc3 Atp5mc2
Epcam Atp5po Lrpprc Comt Tmed2 Gstm1 Enc1 Shmt2 Csad Ethe1 Hprt1 Rpl12 Elovl1 Ptgr1 Rnf139 Mrps5 Hnrnpa1 Sec11c Col18a1 Rps20 Lactb2 Akr7a3 Rad23b Akr1a1 Stbd1
Tfrc Psat1 Mrpl14 Hmgn1 Gstt3 Rps6 Tat Gdi2 RGD1565157 Samm50 Cdc42 Apoa1 Atf3 Npm1 P4hb Gamt Bkgd Aox1 Rpl29 Mpst Odc1 Psmd13 Nlgn2 Mag Mrps18b
Tmem205 Tmed9 Isyna1 Hspb8 Timm13 Abcc2 Psmd4 Bnip3l Zfp36 Ubqln1 Hmgn3 Gclc Cyp2c6 Kcna2 Cfl1 Prp2 Cyp3a18 Secisbp2l Ppp2ca Katnbl1 Ebpl Hmox1 Myh9 Pxmp4 Urah
Stradb Herpud1 Usp14 Peds1 Vps51 Vmp1 Retreg1 Manba Gsta2 Hmga2 Gsr Taldo1 Prdx2 Chac1 Copa Tmbim6 Pdlim1 Ppp4r3a Pck1 Cidea Mrpl17 Ugt2b15 Psmc4 Tsku C18h18orf32
Ninj1 Slc2a2 Pdia4 Ghdc Rpl39 Plin3 Psmb4 Slc25a3 Micos10 Pmvk Hspa5 Lamtor1 Rpl10 Slc38a2 Ywhah Rexo2 Srsf5 Rpsa Ncln Eif3g Pold4 Idi1 Fdft1 Rab11a Alas1
Osbpl9 Psmb3 Orm1 Fads1 Rpl10a UGT1A6 Pabir1 Atp5f1d Sumo3 Klf6 Pts Tmed10 Ndufs7 Psmc2 Degs1 Atp5mc1 Dazap1 Tnfrsf12a Slc3a2 Ephx1 Pklr Abcb6 Insig2 Ctsd Psmd2
Serpina3n Me1 Rps19 Igfbp2 Copg1 Rack1 Nme2 Sc5d Gstp1 Tubb4b Bola3 Wdr83os Gda Rpl23 Srxn1 Copz1 Rps5 Nit1 Acaa1b Etf1 Cyp2c22 Rps3a Smad5 Spcs3 Rps15
Timm23 Serp1 Cd14 Hspe1 G3bp2 Dynll2 Proc Abcb11 Pttg1ip Copb2 Psmb7 Mlec Ctsl Cyp3a23-3a1 Cxcl9 Acsl3 Nherf1 Btg2 Tmem97 Eif4ebp1 Azgp1 Usp5 Psma4 Ap2m1 Mrfap1
Hpn Ifrd1 Mrto4 Arpin Wbp2 P2ry2 Abcc3 Acaa2 Psmd11 Bsg Sars1 Pgrmc1 Esd Sod2 Grk5 Adra2b Nupr1 Cpn1

Down-regulated or lower (282):
Eif5, Qprt, Macrod1, Plg, LOC120101643, Cyp2c11, Reln, Dnase1l3, Fmo1, Sod1, Popdc2, Ccdc80, Cpq, Dcxr, Ppa1, Fabp7, Oaf, Prodh2, Hacd2, Prph, Atp5mc3, Igfbp3, Cth, Kank1, Clpx,
Bckdhb, Gls2, Cxxc5, Ndufa3, Cept1, Prdx4, Ppif, Cxcl12, Tmem150a, G0s2, Rb1, Mogs, Lipc, Khk, St3gal6, Hibadh, Ldhal1, Cideb, Xpo7, RGD1309362, Sdc2, Csrp1, Urod, Maob, Zfp36l1,
Ftcd, Acox2, Aadat, Ca3, Mgst1, Fth1, Gckr, Fabp1, Rdh7, Hadh, Fcna, Mtarc1, Ltap1, Spp2, Zfhx4, Sdhb, Slc37a4, Cox7b, Cp, Mgmt, Gbe1, Tmpo, Abca8a, Cdo1, Dio1,
F10, Plpp3, Serpina11, Pxmp2, Aadac, Akr1c14, Pnp, Rnase4, Amfr, Sult1a1, Ang, Tyrobp, Gne, Il33, Cdc50a, Asgr1, Adtrp, Upb1, Adh1c, Htra1, G6pc1, Selenop, Tspan3, Map2k5, Ppp1r3c,
Ugp2, Cyp1a2, Apoa5, Sult1e1, Rbp1, Mst1, Ndufb8, Enpep, Fgb, Serpind1, Msrb1, Hnrnpm, Fahd2a, Nnt, Hsd17b10, Tst, Carhsp1, Cela1, Egfr, Pkdcc, Lcat, C1qc, Apcs, Crot, Id2,
Alcam, Lrp1, Prodh1, Retsat, Acsl4, C9, Slc34a2, Nipsnap3a, Glul, Etfb, Gjb1, Tsc22d1, Snw1, Fetub, Slc10a1, Cyp2f4, Asgr2, Mat1a, Ifngr1, Nfe2l2, Cyp51, Aldh6a1, Gnmt, Adss2, Ahcy,
Aif1, Pex5, Gsta3, Ttn, Fasn, Pc, Baat, Eef1b2, Fmo5, Klkb1, C1qa, Serpina3m, Ccl6, Adhfe1, Bri3, Cpb2, Adi1, Kmo, Mxd4, Serpina3c, C4bpb, Rab38, LOC685548, C3, Mpnd,
Hsd17b2, Mgat4b, Ldha, Serping1, Ankrd13c, Apoe, Hao2, Acat1, Smim14, Nsdhl, Tgoln2, Clp1, Hrg, Cyp2a2, Acadm, Hacl1, Npc2, Nrep, Tram1, Prkd3, Rida, Cyp4f6, Papss2, HSD3B, Nfib,
Cmbl, Tmem176a, Cd302, Aldh3a2, Abcc6, Hsd17b6, Gchfr, Hp, Sypl1, Dpyd, Hnrnpk, Cyp7a1, Scp2, RT1-Da, Arhgef19, Tmed7, Uqcrc2, Ergic1, Kdelr2, Pon1, Sparc, Kynu, Osgin1, Mcee, Avpr1a,
Pemt, Slc25a30, Sult2a1, Dpys, Srd5a1, C13h1orf115, Vegfa, Slc25a25, Zfand6, Arl6ip5, Stac3, Rarres2, SULT1C1, Alb, Lypla1, Pdia5, C2, Gc, Pah, Cd74, Ei24, Vtn, Dgat2, Rcl1, Uqcrh,
Fcgrt, Ctdsp1, Id3, Isca2, Nlrp6, Kdelr1, Nit2, Pon2, Amacr, Fbp1, Slc19a2, Cyp2e1, Tmem256, Nr1h4, Slco2b1, Itih3, C4bpa, As3mt, Mtarc2, Otc, Ddc, Rnls, Itih4, Rbis, Acadl,
Apoc1, Cfi, Atp5f1a, Mpc1, Lmbrd1, Tspan12, Stat2

Gene list: Anastrozole-400 mg/kg in CMC-Rat-Liver-3d
